Simvastatin-15 mg/kg in Corn Oil-Rat-Kidney-3d
Rattus norvegicus, Enrichr library DrugMatrix

Set type: genes differentially expressed in rat or human cells and tissues after a compound
Resource: https://ntp.niehs.nih.gov/drugmatrix/

Up-regulated or higher (252):
Aadat Abca2 Abhd17c Abhd8 Abt1 Acadl Acy1 Acyp1 Adra1b Ahcy Ak3 Akr7a3 Anapc5 Ankrd13c Anp32a Anp32e Anpep Anxa5 Ap2m1 Araf Arf5 Asic3 Aspg Atp1b3 Atp2b1
Atp5f1d Atp5mc2 Atp6v1a Atp6v1f Btf3 C2cd5 Calb1 Camk2n1 Canx Capn15 Ccng1 Ccr5 Cd63 Cd74 Ces1c Chd1l Chmp6 Clcnka Cldn3 Clk2 Cndp1 Cnn3 Coa5 Cpq Cpt1a
Cryab Cs Csrp1 Cth Ctsh Cxxc5 Cyp1a1 Cyp2e1 Cyp4a8 Dao Dapk1 Ddi2 Ddx24 Ddx6 Derl1 Dis3l Dnaja2 Dpm2 Dpp4 Dstn Echs1 Emc3 Entpd4 Entrep3 Ephx2
Ethe1 Etnk1 Fam111a Fam180a Fhl1 Fkbp5 Fmo3 Fth1 Fxyd2 Gamt Gclc Gclm Ggh Ghdc Gk Gng13 Got2 Gpx3 Gstp1 Gucy1b2 Hadh Hdac6 Herpud1 Hfe Hk1
Hnmt Hrk Hsd11b2 Hspa4 Hspa5 Hspa8 Ibsp Igfbp5 Immt Jade1 Katnbl1 Kcna2 Kdelr1 Kiaa1191 Kmt5a Lamp2 Ldhal1 LOC103690178 Loxl1 Lrp2 Lyz2 Mccc1 Mgat3 Mgat4b Mgp
Mgst1 Mif Mpnd Mrfap1 Mrps5 Mtch2 Mtmr11 Myh9 Ndufs7 Nherf1 Nomo1 Nprl2 Nr1i2 Nr2f2 Nudt4 Odc1 Osgin1 P4hb Pacsin2 Pbld1 Pccb Pck1 Pdia3 Pdk2 Pdlim4
Pdpk1 Pex5 Pfdn5 Pgam1 Pgap6 Picalm Pip5k1c Plbd2 Pnpla2 Pnrc2 Popdc2 Ppfia4 Ppp1cc Ppp1r1a Ppp1r1b Ppp2ca Prkar2a Prlr Prrt1 Ptges Ptpn14 Ptpn7 Pyroxd2 Rab29 Rai14
Rap1gap Rdh16 Ren Retsat Rfc1 Rfng Rita1 Rnasek Rpl10 Rpl23 Rrp7a Rwdd4 Sae1 Sars1 Sdcbp Selenbp1 Serping1 Shmt2 Slc22a12 Slc22a2 Slc25a10 Slc25a30 Slc27a2 Slc38a3 Slc39a13
Slc3a1 Slc45a3 Slc4a4 Slc7a12 Slco1a1 Snn Sod1 Spcs3 Spon1 Spon2 Spp1 Srrm2 Srsf11 Srsf5 Stx7 Sult1c2a Swi5 Sypl1 Timm8a1 Tln1 Tln2 Tmbim6 Tmem176a Tmlhe Tmub1
Tnf Tns1 Tomm34 Tram1 Trap1 Trmt2a Tsc22d2 Tsc22d4 Tspan3 Txndc15 Ube2b Ubl3 Ugdh Umod Uqcrc2 Usp2 Usp40 Vegfa Vps51 Wbp1l Wbp2 Wdr13 Xpo1 Ybx1 Ywhah
Zfp746 Zfx

Down-regulated or lower (348):
Rps11, Slc25a4, Ptcd3, Prmt2ip, Dph3, Acadvl, Nme2, Tacr1, Dus1l, Acta2, Grhpr, Rab17, Tfrc, Cmc1, Nrep, Rps20, Podxl, Fbxw5, Htra1, Slc19a1, S100a16, Ndufb7, Nudt16l1, Nlgn2, Nipsnap1,
Churc1, Higd2a, Rps6, Tcp1, Defb1, Ndufa3, Nudt7, Timm23, Rps15, Fahd2a, Anapc11, Ddc, Hspe1, Cx3cl1, Acsl4, Serf2, Sptbn1, Gsta2, Atp5pb, Sptlc1, Nedd8, Gsta3, Echdc2, Ldha, Timm17a,
Slc25a45, Nfe2l2, Tmed7, Tnc, Adss2, Mrps16, Ciapin1, Mmp14, Mpc1, C13h1orf115, Bnip3l, Dctpp1, Lyplal1, Dhrs3, Tst, Cox7b, Hao2, Slc22a1, Sesn1, Zfp469, Ndufaf8, Mrpl18, Uqcc2, Parp16, Mrps14,
Rpl21, Ndrg1, Arpc1a, Prodh2, Cltrn, Jun, Mrpl16, Tmem126a, Rtl8a, Rpl32, Bri3, Rps17, Aif1, Lamp1, Sert1, Ndufa5, Fmc1, Bex3, Prxl2b, Cpsf4, Atp6v1c1, Trappc1, Rnf7, Selenop, Cops9,
Xylb, Bkgd, Manba, Akr1a1, Kgd4, Adamts1, Rybp, Wdr83os, Gal, Rnase4, Spp2, Tmem14c, Ndufb8, Tmed10, Txn1, Ppa1, Tollip, Gatm, Uso1, Cwc27, Rhog, Slc6a18, Gstt3, Prelid1, Col4a5,
Uqcrh, Tmpo, Atp5f1c, Ctnnal1, Pah, Rin2, Dpp7, Coprs, Sdhb, Coa4, Ppp1ca, Tpt1, Bmal1, Dnajc15, Tbca, Nptxr, Gadd45a, Atp5mc3, Ndufb5, Cisd1, Nubp1, Hdhd2, Pnp, Rida, Galnt11,
Hsbp1, Kmo, Mims1, Tjp1, L3hypdh, Tceal9, Atp5f1a, Arpin, Hrg, Apoe, Hexa, Eif5, Prdx1, Atp1b1, Hnrnpm, Slc40a1, Rbm8a, Sdhd, Pon2, Prpsap2, Acly, Pnrc1, Vamp5, Rarres2, Rps19,
Acaa2, Aspa, Tmem134, Fbln5, HIST1H4B, Selenoh, Sat2, Pacc1, Cmbl, Lactb2, Rpl12, Mrpl28, Fibp, Nsa2, Psph, Scnm1, Lsm10, Sumf2, G6pc1, Tff3, Rbis, Mrpl42, Timm10, Tmem256, Psat1,
Sumo3, Me1, Lrpap1, Epcam, Slc22a18, Depp1, Psmb10, Fads1, Tubb4b, Pfdn1, Mrpl15, Rbp1, Hprt1, Usp3, Banf1, Prph, C18h18orf32, Kifc1, Trim28, Cxcl16, Ehhadh, Ncbp1, Inhbe, Tmem50a, Scoc,
Cd302, Tprg1l, Fbp1, Puf60, Mrps33, Cryz, Pkig, Pdcd6ip, Itpa, Aldh6a1, Mrpl30, Dcxr, Pabir1, Tgoln2, Slc17a5, Stmn1, Rbbp7, RGD1561181, Ndufs2, Iah1, Btg2, Babam2, Sparc, Mtarc2, Apcs,
Col6a3, Dusp7, Mcrip2, Mrpl41, Acads, Gnptg, Glod5, Prc1, Psmd2, Tsen15, Clpp, Cxcl12, Cox14, Ptgds, Perp, Uxt, Adora3, Lamtor1, Palm2akap2, Ankrd10, Psmb3, Txnip, Plac8, Ndufb11, Prkra,
Fn3k, Med1, Scn4a, Ehd1, Ccn2, Rexo2, Emc2, Bsg, Bola3, Clpx, Fuom, Calm3, Isyna1, Mtmr10, Glul, Acsm2, Vps29, Tnfrsf9, Mcee, Tceal8, Pecr, Mrps25, Rpl39, Mrps24, Ipo7,
Eif2s1, Washc3, Gdi2, Eef1b2, Msrb1, Cox17, Vdac3, Mrps7, Igsf11, Comt, Psma2, Itm2c, Ran, Vdac2, Slc16a1, Mrpl17, Map4k3, Dram2, Actl6a, Arl2bp, Fam98a, Phf21a, Glb1, Snw1, Psma6,
Prdx2, Fos, Dmac1, Glyatl2, Ccdc126, Phb2, Gc, Rhoc, Psmd4, Cnot2, Ccl2, Eci3, Trim35, Psmc4, Cyb5b, Klc1, Mob4, Arid2, Park7, Atp5po, Atp5mc1, Calml4, Atp5mf
